Organism: Homo sapiens
Source: Enrichr library LINCS L1000 Chem Pert
Set type: genes differentially expressed after treatment with a drug or compound
Resource: https://clue.io/

Up-regulated or higher (80):
- SERPINB3 (serpin family B member 3)
- UBQLN2 (ubiquilin 2)
- NOS3 (nitric oxide synthase 3)
- HLF (HLF transcription factor, PAR bZIP family member)
- C5 (complement C5)
- CCL25 (C-C motif chemokine ligand 25)
- UBE2C (ubiquitin conjugating enzyme E2 C)
- PODXL (podocalyxin like)
- ADH5 (alcohol dehydrogenase 5 (class III), chi polypeptide)
- ZNF83 (zinc finger protein 83)
- ERC2 (ELKS/RAB6-interacting/CAST family member 2)
- SGF29 (SAGA complex associated factor 29)
- COCH (cochlin)
- FOXC2 (forkhead box C2)
- ZNF821 (zinc finger protein 821)
- SRPK3 (SRSF protein kinase 3)
- ARHGAP35 (Rho GTPase activating protein 35)
- PHKB (phosphorylase kinase regulatory subunit beta)
- SSTR3 (somatostatin receptor 3)
- SQLE (squalene epoxidase)
- KAT8 (lysine acetyltransferase 8)
- SMNDC1 (survival motor neuron domain containing 1)
- SLC22A1 (solute carrier family 22 member 1)
- MEIS3P1 (Meis homeobox 3 pseudogene 1)
- ASGR2 (asialoglycoprotein receptor 2)
- POLR3F (RNA polymerase III subunit F)
- CRBN (cereblon)
- SLC30A10 (solute carrier family 30 member 10)
- FRY (FRY microtubule binding protein)
- CCR9 (C-C motif chemokine receptor 9)
- SIKE1 (suppressor of IKBKE 1)
- UTP14A (UTP14A small subunit processome component)
- BCLAF1 (BCL2 associated transcription factor 1)
- MNAT1 (MNAT1 component of CDK activating kinase)
- KIF5C (kinesin family member 5C)
- WASHC3 (WASH complex subunit 3)
- AP2S1 (adaptor related protein complex 2 subunit sigma 1)
- RIMS2 (regulating synaptic membrane exocytosis 2)
- CPNE3 (copine 3)
- ZNF862 (zinc finger protein 862)
- RBM15B (RNA binding motif protein 15B)
- PLXND1 (plexin D1)
- NCR3 (natural cytotoxicity triggering receptor 3)
- POP5 (POP5 ribonuclease P/MRP subunit)
- CCKAR (cholecystokinin A receptor)
- AQP1 (aquaporin 1 (Colton blood group))
- SLC22A5 (solute carrier family 22 member 5)
- PSMA7 (proteasome 20S subunit alpha 7)
- LSM14A (LSM14A mRNA processing body assembly factor)
- HDC (histidine decarboxylase)
- APOE (apolipoprotein E)
- PLXNB1 (plexin B1)
- SLC35A1 (solute carrier family 35 member A1)
- KIAA0753 (KIAA0753)
- ARHGEF3 (Rho guanine nucleotide exchange factor 3)
- NABP1 (nucleic acid binding protein 1)
- FSCN1 (fascin actin-bundling protein 1)
- ARHGAP33 (Rho GTPase activating protein 33)
- ARID5B (AT-rich interaction domain 5B)
- CMPK1 (cytidine/uridine monophosphate kinase 1)
- RFX1 (regulatory factor X1)
- CASP6 (caspase 6)
- PLP1 (proteolipid protein 1)
- MVB12B (multivesicular body subunit 12B)
- FBXL12 (F-box and leucine rich repeat protein 12)
- PLXNA1 (plexin A1)
- MTMR7 (myotubularin related protein 7)
- MT1G (metallothionein 1G)
- SRGN (serglycin)
- SLC38A6 (solute carrier family 38 member 6)
- IFNA2 (interferon alpha 2)
- SRC (SRC proto-oncogene, non-receptor tyrosine kinase)
- HOMER2 (homer scaffold protein 2)
- PLXDC1 (plexin domain containing 1)
- EN1 (engrailed homeobox 1)
- NBR1 (NBR1 autophagy cargo receptor)
- AMDHD2 (amidohydrolase domain containing 2)
- RNASEH2A (ribonuclease H2 subunit A)
- MAP2K2 (mitogen-activated protein kinase kinase 2)
- PLS3 (plastin 3)

Down-regulated or lower (21):
- COPB2 (coat protein complex I subunit beta 2)
- STK10 (serine/threonine kinase 10)
- EML3 (EMAP like 3)
- AOAH (acyloxyacyl hydrolase)
- ESRRA (estrogen related receptor alpha)
- RPP38 (ribonuclease P/MRP subunit p38)
- TNFRSF21 (TNF receptor superfamily member 21)
- HAVCR1 (hepatitis A virus cellular receptor 1)
- EEF1D (eukaryotic translation elongation factor 1 delta)
- GAPDH (glyceraldehyde-3-phosphate dehydrogenase)
- PPIG (peptidylprolyl isomerase G)
- NOP14-AS1 (NOP14 antisense RNA 1)
- COX7C (cytochrome c oxidase subunit 7C)
- IL16 (interleukin 16)
- CENPC (centromere protein C)
- ERAL1 (Era like 12S mitochondrial rRNA chaperone 1)
- BBIP1 (BBSome interacting protein 1)
- CRYZ (crystallin zeta)
- RELB (RELB proto-oncogene, NF-kB subunit)
- FAM50A (family with sequence similarity 50 member A)
- HFE (homeostatic iron regulator)

Set: CPC013 HA1E 6H-BRD-K86761848-10.0
